# CRCGN014_HEPG2_24H:N10

Organism: Homo sapiens
Source: Harmonizome dataset Carcinogenome Chemical Perturbation Carcinogenicity Signatures
Set type: small molecule perturbation
Association: gene-small molecule perturbation associations by differential expression of gene following small molecule perturbation
Measurement: gene expression by L1000 assay

sodium (e)-4-hydroxy-3-((4-sulfonatonaphthalen-1-yl)diazenyl)naphthalene-1-sulfonate 21.89 um perturbation at 24 h in HEPG2 (Carcinogenome)

Increased expression (12):
ABCC5 P4HTM UBQLN2 C2CD2 HLA-DRA ATP11B ZNF589 GSTZ1 GFOD1 TIAM1 CHN1 IKBKE

Decreased expression (5):
- TNFRSF21 (TNF receptor superfamily member 21)
- ST6GALNAC2 (ST6 N-acetylgalactosaminide alpha-2,6-sialyltransferase 2)
- ZNF586 (zinc finger protein 586)
- FIS1 (fission, mitochondrial 1)
- ADI1 (acireductone dioxygenase 1)
